Organism: Homo sapiens
Source: Enrichr library LINCS L1000 Chem Pert
Set type: genes differentially expressed after treatment with a drug or compound
Resource: https://clue.io/

Up-regulated or higher (43):
- ADCY2 (adenylate cyclase 2)
- ADH5 (alcohol dehydrogenase 5 (class III), chi polypeptide)
- AKR1C3 (aldo-keto reductase family 1 member C3)
- ALDH18A1 (aldehyde dehydrogenase 18 family member A1)
- AOX1 (aldehyde oxidase 1)
- AP1M2 (adaptor related protein complex 1 subunit mu 2)
- APC2 (APC regulator of Wnt signaling pathway 2)
- ARHGAP19 (Rho GTPase activating protein 19)
- ARHGAP22 (Rho GTPase activating protein 22)
- ASPN (asporin)
- BHMT2 (betaine--homocysteine S-methyltransferase 2)
- CAPN6 (calpain 6)
- CAV2 (caveolin 2)
- CDC14B (cell division cycle 14B)
- CENPS (centromere protein S)
- COL4A1 (collagen type IV alpha 1 chain)
- COLGALT2 (collagen beta(1-O)galactosyltransferase 2)
- CRTC3 (CREB regulated transcription coactivator 3)
- DECR2 (2,4-dienoyl-CoA reductase 2)
- DNAJC22 (DnaJ heat shock protein family (Hsp40) member C22)
- ENPP1 (ectonucleotide pyrophosphatase/phosphodiesterase 1)
- ESR1 (estrogen receptor 1)
- GADD45B (growth arrest and DNA damage inducible beta)
- GRN (granulin precursor)
- HLA-DRA (major histocompatibility complex, class II, DR alpha)
- HNRNPH2 (heterogeneous nuclear ribonucleoprotein H2)
- HOOK2 (hook microtubule tethering protein 2)
- HSPA13 (heat shock protein family A (Hsp70) member 13)
- KCND3 (potassium voltage-gated channel subfamily D member 3)
- KCNK7 (potassium two pore domain channel subfamily K member 7)
- LOC100170939
- METTL4 (methyltransferase 4, N6-adenosine)
- NOC2L (NOC2 like nucleolar associated transcriptional repressor)
- NR4A2 (nuclear receptor subfamily 4 group A member 2)
- NVL (nuclear VCP like)
- PTMA (prothymosin alpha)
- RPAP1 (RNA polymerase II associated protein 1)
- SLC25A46 (solute carrier family 25 member 46)
- STIMATE (STIM activating enhancer)
- TG (thyroglobulin)
- TMEM59L (transmembrane protein 59 like)
- UGDH (UDP-glucose 6-dehydrogenase)
- VAV3 (vav guanine nucleotide exchange factor 3)

Down-regulated or lower (8):
CEP104 CXCL2 ELF5 IPO9 NR0B1 NR0B2 NRIP3 NTRK2

Gene set: CPC002 PC3 24H-roscovitine-10.0
